Gene list: BRD-A72180425_2-[(chloroacetyl)(4-methoxyphenyl)amino]-N-(2-phenylethyl)-2-thien-2-ylacetamide_MCF7_24.0_h_10.0_um
Species: Homo sapiens
Database: Harmonizome dataset LINCS L1000 CMAP Signatures of Differentially Expressed Genes for Small Molecules
Set type: small molecule perturbation
Association: gene-small molecule associations by differential expression of gene following small molecule perturbation
Measurement: gene expression by L1000 assay

Increased expression (96):
EPAS1, FN1, CTSB, MMP12, SFN, CCL5, TSKU, F3, KDM3A, HMOX1, PHGDH, EPHB2, PLPP3, SOX9, OLFM4, FOXD1, RAP1GAP, TXNRD1, CDKN1A, EPHX1, S100P, PCSK1, CD44, NUPR1, COL9A2,
CYP1B1, VEGFA, TBX3, RND3, ABCC1, GADD45A, TES, PI3, TGFBI, AKR1C2, UPP1, S100A8, PIR, BDKRB2, LRP10, HSPA1A, TENT5A, DDIT4, TRIM16, SMOX, ABCC3, CBS, GPX2, JAG1, SLC7A11,
CYP4F11, ABCB6, S100A9, 1060P11.3, TRIM29, AKR1C1, LMO4, ME1, CHAC1, REG3A, IDS, PTX3, NQO1, GSTP1, ATP2B1, WASHC4, MT1E, RBMS1, SQSTM1, CHI3L1, G6PD, PDGFA, CXCL8, DEFA5, STC1,
ABHD4, GCLC, LTBP1, IER5, NDRG1, PKP1, CTSL, CLU, CAPN2, AKR1B10, ASNS, LCN2, FSCN1, DUSP4, FOSL1, COL6A2, HYOU1, MMP3, NEBL, SH3BGRL3, GCLM

Decreased expression (110):
- GLUD1 (glutamate dehydrogenase 1)
- TFF3 (trefoil factor 3)
- KRT19 (keratin 19)
- TMEM14A (transmembrane protein 14A)
- GINS1 (GINS complex subunit 1)
- CAMK2N1 (calcium/calmodulin dependent protein kinase II inhibitor 1)
- NBN (nibrin)
- AGR2 (anterior gradient 2, protein disulphide isomerase family member)
- EFHD1 (EF-hand domain family member D1)
- PCLAF (PCNA clamp associated factor)
- PEG10 (paternally expressed 10)
- ESR1 (estrogen receptor 1)
- PDZK1 (PDZ domain containing 1)
- TRA2A (transformer 2 alpha homolog)
- SERPINB9 (serpin family B member 9)
- DCPH1 (damage control phosphatase 1)
- ISOC1 (isochorismatase domain containing 1)
- TSPAN6 (tetraspanin 6)
- PRSS23 (serine protease 23)
- SLC19A2 (solute carrier family 19 member 2)
- MAD2L1 (mitotic arrest deficient 2 like 1)
- MPC2 (mitochondrial pyruvate carrier 2)
- WEE1 (WEE1 G2 checkpoint kinase)
- TBC1D9 (TBC1 domain family member 9)
- MREG (melanoregulin)
- SCGB1D2 (secretoglobin family 1D member 2)
- DLGAP5 (DLG associated protein 5)
- PCCB (propionyl-CoA carboxylase subunit beta)
- TOP2A (DNA topoisomerase II alpha)
- CAND1 (cullin associated and neddylation dissociated 1)
- TYMS (thymidylate synthetase)
- NEDD9 (neural precursor cell expressed, developmentally down-regulated 9)
- MELK (maternal embryonic leucine zipper kinase)
- XBP1 (X-box binding protein 1)
- ELOVL6 (ELOVL fatty acid elongase 6)
- PLS1 (plastin 1)
- PCNA (proliferating cell nuclear antigen)
- TFF1 (trefoil factor 1)
- CYB5A (cytochrome b5 type A)
- CA12 (carbonic anhydrase 12)
- H4C3 (H4 clustered histone 3)
- STMN1 (stathmin 1)
- ATF1 (activating transcription factor 1)
- POLE2 (DNA polymerase epsilon 2, accessory subunit)
- PAIP1 (poly(A) binding protein interacting protein 1)
- RRM2 (ribonucleotide reductase regulatory subunit M2)
- H2AX (H2A.X variant histone)
- C7 (complement C7)
- TSPAN13 (tetraspanin 13)
- ARHGDIB (Rho GDP dissociation inhibitor beta)
- EFNB3 (ephrin B3)
- SMC2 (structural maintenance of chromosomes 2)
- NR2F2 (nuclear receptor subfamily 2 group F member 2)
- EED (embryonic ectoderm development)
- UBE2C (ubiquitin conjugating enzyme E2 C)
- NAT1 (N-acetyltransferase 1)
- HOXC6 (homeobox C6)
- OLFML3 (olfactomedin like 3)
- SPDEF (SAM pointed domain containing ETS transcription factor)
- PRIM1 (DNA primase subunit 1)
- GREB1 (growth regulating estrogen receptor binding 1)
- SPON1 (spondin 1)
- KIF11 (kinesin family member 11)
- PDCD4 (programmed cell death 4)
- AKAP7 (A-kinase anchoring protein 7)
- RFC3 (replication factor C subunit 3)
- CDK1 (cyclin dependent kinase 1)
- SELENOP (selenoprotein P)
- PTGER3 (prostaglandin E receptor 3)
- TUBA1A (tubulin alpha 1a)
- LGALS3BP (galectin 3 binding protein)
- NHERF1 (NHERF family PDZ scaffold protein 1)
- DNAJC12 (DnaJ heat shock protein family (Hsp40) member C12)
- POLR2L (RNA polymerase II, I and III subunit L)
- TXNDC9 (thioredoxin domain containing 9)
- LOC100505650
- CELSR2 (cadherin EGF LAG seven-pass G-type receptor 2)
- CTSH (cathepsin H)
- CELSR1 (cadherin EGF LAG seven-pass G-type receptor 1)
- PSMD10 (proteasome 26S subunit, non-ATPase 10)
- ADH5 (alcohol dehydrogenase 5 (class III), chi polypeptide)
- GINS2 (GINS complex subunit 2)
- SUB1 (SUB1 regulator of transcription)
- CCNA2 (cyclin A2)
- FEN1 (flap structure-specific endonuclease 1)
- TACSTD2 (tumor associated calcium signal transducer 2)
- MAPT (microtubule associated protein tau)
- NRIP1 (nuclear receptor interacting protein 1)
- HOXB2 (homeobox B2)
- MANSC1 (MANSC domain containing 1)
- EGR3 (early growth response 3)
- CD24 (CD24 molecule)
- CD2AP (CD2 associated protein)
- HPGD (15-hydroxyprostaglandin dehydrogenase)
- MUC1 (mucin 1, cell surface associated)
- NPY1R (neuropeptide Y receptor Y1)
- RAB31 (RAB31, member RAS oncogene family)
- SFRP4 (secreted frizzled related protein 4)
- FAM111A (FAM111 trypsin like peptidase A)
- CKS2 (CDC28 protein kinase regulatory subunit 2)
- ANK3 (ankyrin 3)
- TMPO (thymopoietin)
- CD200 (CD200 molecule)
- DEPTOR (DEP domain containing MTOR interacting protein)
- PRDX3 (peroxiredoxin 3)
- PRKAR2B (protein kinase cAMP-dependent type II regulatory subunit beta)
- CCNF (cyclin F)
- MSH6 (mutS homolog 6)
- PSPH (phosphoserine phosphatase)
- DTL (denticleless E3 ubiquitin protein ligase adapter)
